# BRD-K24754728_-666_HEPG2_6.0_h_10.0_um

Organism: Homo sapiens
Source: Harmonizome dataset LINCS L1000 CMAP Signatures of Differentially Expressed Genes for Small Molecules
Set type: small molecule perturbation
Association: gene-small molecule associations by differential expression of gene following small molecule perturbation
Measurement: gene expression by L1000 assay

Increased expression (41):
ABCG2, HLF, SIK1, LPL, TM4SF1, CPS1, BAG1, MLF1, FBXO11, CLU, SARAF, FOLR1, C6orf62, CYP51A1, ENPP1, CDH1, DACH1, LDLR, 1060P11.3, ADIRF, EIF5A, TAX1BP1, RAB11FIP1, LIMCH1, EPCAM,
PAN2, CSGALNACT1, IDI1, FKBP14, TCTA, FZD10, IFRD2, RPS11, RBP1, ST7, TCIM, PTX3, H1-2, MAFB, TNFAIP6, AK1

Decreased expression (35):
ABCF1 ACTN1 ADM ALCAM ALOX5AP ANXA1 ARHGAP32 CA2 CD200 CMAHP DIPK1A EFR3A ELANE ELP1 FGFR2 GABBR1 HOXB2 HOXB6 ISOC1 JCHAIN MAN2A1 MYOF OVGP1 PRRC2C RTN1
RUFY3 S100A8 SCGB1D2 SERPINB2 SPOCK1 SULF1 TRIM2 VTCN1 XIST YWHAH
